Organism: Mus musculus
Source: Enrichr library RNAseq Automatic GEO Signatures Mouse
Set type: genes differentially expressed between conditions of a GEO RNA-seq study

Up-regulated or higher (250):
1600014C10Rik, 9930111J21Rik2, A530064D06RIK, Acod1, Acsl1, Adar, Aftph, AI607873, Aida, Aldh1b1, Apobec3, Apol9b, Asb13, AW011738, Bahcc1, Batf2, BC094916, BC147527, Calhm6, Casp4, Casp7, Ccdc25, Ccnd1, Ccnd2, Ccrl2,
Cd274, Cd40, Cd47, Cd69, Cept1, Cflar, Cmpk2, Cmtr1, Cxcl10, Cxcl2, Cxcl9, Daxx, Dbnl, Dck, Ddx60, Hrh2, Dhx58, Dll1, Dram1, Dtx3l, Eif2ak2, Enpp4, Epsti1, Etnk1, Fam241a,
Fcgr1, Fgl2, Fpr2, Gadd45b, Gbp2, Gbp3, Gbp4, Gbp5, Gbp6, Gbp7, Gbp9, Gch1, Gm12250, Gm16464, GM42641, Gm43802, Gm5431, Gm6548, Gnb4, Gpr141, Gpsm2, Gvin1, Gvin2, H2-Q4, H2-T22,
H2-T23, H2-T24, Hck, Helz2, Herc6, Ifi203, Ifi204, Ifi205, Ifi206, Ifi208, Ifi209, Ifi211, Ifi213, Ifi35, Ifi44, Ifi47, Ifih1, Ifit1, Ifit1bl1, Ifit2, Ifit3, Ifit3b, Igtp, Iigp1, Iigp1c,
Il15ra, Il1a, Il1b, Il21r, Il27, Irf1, Irf7, Irf9, Irgm1, Irgm2, Isg15, Isg20, Isoc1, Klrk1, Lap3, Lgals9, Mafk, Map2k1, Marchf5, Marcksl1, Max, Me3, Mitd1, Mlkl, Mndal,
Mov10, Ms4a4c, Mthfr, Mx1, Mx2, Nmi, Naa25, Nectin4, Nfkbia, Nlrc5, Nod1, Nod2, Cnp, Nt5c3, Lnpk, Oas1a, Oas1g, Oas2, Oas3, Oasl1, Oasl2, Ogfr, Or2v1, Osm, Parp10,
Parp11, Parp12, Parp14, Parp8, Parp9, Pcgf5, Pde7b, Pdk3, Phf11a, Phf11b, Phf11d, Pml, Pnp, Pnp2, Pnpt1, Psmb9, Psme2b, Ptgs2, Pttg1, Rasa4, Rbm43, Rcn1, Rigi, Rmdn3, Rnf114,
Rnf115, Rnf139, Rnf19b, Rnf213, Rnf31, Rnf34, Rsad2, Rtp4, Samd9l, Samhd1, Sap30, Scarf1, Serpina3f, Serpina3g, Setdb2, Slamf8, Slc25a22, Slfn1, Slfn3, Slfn5, Slfn8, Slfn9, Smpdl3b, Socs1, Sod2,
Sp100, Sp110, Sp140, Sp140l2, Sppl2a, Stard3, Stat1, Stat2, Stx11, Stxbp1, Tap1, Tap2, Tapbpl, Tdrd7, Tent2, Tent4a, Tgtp2, Themis2, Tlr3, Tmem140, Tmem229b, Tmem67, Tmod3, Tnfsf10, Tnfsf8,
Tor1aip1, Tor1aip2, Tor3a, Tpst1, Trafd1, Trex1, Trim12c, Trim21, Trim25, Trim30a, Trim30c, Trim30d, Trim34a, Uba7, Ube2l6, Usb1, Usp18, Usp25, Vcam1, Xaf1, Xkr8, Zbp1, Zc3hav1, Znfx1, Zup1

Down-regulated or lower (250):
Adcy7, Abtb1, Setdb1, Ppan, 2410002F23Rik, Ddx55, Per2, Utp14b, Matk, Raph1, Card9, Tepsin, Hdac10, Gm20605, Ankrd63, D930048N14Rik, Fpgs, Tob1, Marveld1, Vasn, Clk2, Trub1, Urb1, Zfp101, Atad3a,
Inpp5e, Gm21769, Gm15501, Lss, Pfkfb2, Klhdc8b, Hjurp, Mib2, Rbm25, Usp48, Fbxo31, Ciz1, Pde2a, Appl2, Stard4, Ubp1, Zfc3h1, Bsn, Ndor1, Ints6l, Plppr3, Ppox, Gm9821, Kmt5c, Gm20683,
Arhgap39, Phf12, Rhof, Cep295, Leng8, Il1rl1, Srrm2, Pnpla6, Mms19, E2f2, Gm13241, Npas4, Pald1, Tpcn2, Mcm7, Als2cl, Gtf2ird2, Arhgef40, Nisch, Cdk5r1, Nckipsd, Epm2aip1, Pfas, C5ar2, Srek1,
Sh2b2, Akap8l, Pwwp3a, Acrbp, Ankrd13b, Tchp, Rexo1, Nckap5l, Mafg, Fem1a, Neurl4, Spaca6, Tmem64, Btbd19, Aars2, Vps9d1, Dennd4b, P2ry1, Zbtb37, Srpk2, Uvssa, Fbxl18, Zfp512b, Pla2g6, Ell,
Irf2bp2, Slx4, Gigyf1, Pnisr, Fhod1, Samd1, Ogt, Ahnak2, Ttll4, Acap3, Celsr3, Mettl13, Arhgap45, Mast3, Polm, Dgkq, Gm17131, Usp36, Traf7, Iffo1, Rell2, Aatk, Crebzf, Zswim8, Ppp1r12c,
Ctps1, Rbm5, Fmnl3, Zfta, Pld2, Sgsm2, Mlh1, Lyl1, Cers4, Trim11, Pgm2l1, Zgpat, Rasal3, Ercc6, Hps4, Hnrnpl, Ctns, Nbeal2, Rab44, Sipa1, Plcb2, Ptprs, Wdr90, Ccdc57, Nat8l,
Stard9, Kcp, Rasgrp4, Zfp629, Iqce, 2310034G01Rik, Ampd2, Ankrd10, Lmnb2, Rgl2, Cbx5, Map4k2, Mical1, Wdr76, Wdhd1, Eme2, Wdr59, Stk11ip, Lrrc45, Irs2, Polr1b, Atrip, Sugp2, Klhl21, Plk3,
Fgd3, Ccdc88c, Elovl6, Nat10, Plekhg3, Zfp862-ps, Fcho1, Fam193b, Adamts10, Prdm15, Tef, Mri1, Capn15, Hibch, Osbpl7, Tmem87b, Gmip, Slc1a5, Acsl3, Prss30, Atxn2l, Mars2, Ldb1, Trib1, Per1,
D2hgdh, Cpeb1, Nr2c2, Fam219a, Tektip1, Kmt2b, Kmt2d, Or5v1b, Clasrp, Slc27a1, Usp20, Acap1, Ttc14, Pcyt2, Treml1, Amz1, Kifc3, Mapk8ip3, Akap8, Zfp280c, Polr3g, Ap5z1, Szt2, Irf3, Tprn, Pidd1,
Flcn, Cramp1, Cables1, Arhgef4, Gm17132, Nsmf, Midn, Slc16a6, Klf4, Acat2, Adrb2, Gzf1, Mbd6, Vash1, Safb2, Pnn, Sox7, Snapc4, Emc1, Gga3, Trim41, Nrep, Prickle3, Tmem72

Gene list: Dc Exposition T-Cell Exosomes GSE110165 1
Study: GSE110165
